Set: CPC006 RMUGS 6H-mw-a1-12-10.0
Species: Homo sapiens
Database: Enrichr library LINCS L1000 Chem Pert
Set type: genes differentially expressed after treatment with a drug or compound
Resource: https://clue.io/

Up-regulated or higher (60):
FOXC2 CD44 RAB11FIP2 CHD7 HNF4G GPD2 SPICE1 AURKA DHRS7 JPT2 DPF2 SIGLEC8 LAMB4 DOCK6 OPRM1 TCERG1 ATG4B ATP11A ACSF2 HEBP1 PODNL1 PHGDH IGFBP1 ATXN2L CENPC
AKR1C3 ARID5B HLF HLTF ALX3 BSPRY CCR9 UBQLN2 ARHGAP25 CHD8 TMT1A MLEC FNBP1 NREP HSP90B1 ATP5F1D EML3 LDB3 PTK2B SH3BP5 DICER1 C11orf71 GTSE1 FAM149B1 CDV3
UTP14A HSPH1 PRCP KIF5C NSUN6 IL13RA1 ZNF586 IGHM SLC26A1 UBE3B

Down-regulated or lower (29):
ADAM28 ADD3 AP3S2 APLNR ARHGAP35 ASIC3 ATP6V0E1 BEND5 BLNK CCNC CDC42EP1 CDH2 CHIC2 COX7B CTNND1 DRD1 EHD1 EYA2 FGF12 FKBP14 HBS1L MSX1 NPHS1 NPHS2 NPY4R
RRN3 STMN1 TNFRSF21 VCL
